# BRD-K43620258_3,5-dichloro-2-hydroxy-N-(2-methoxy-5-phenylphenyl)benzenesulfonamide_SKLU1_6.0_h_80.0_um

Organism: Homo sapiens
Source: Harmonizome dataset LINCS L1000 CMAP Signatures of Differentially Expressed Genes for Small Molecules
Set type: small molecule perturbation
Association: gene-small molecule associations by differential expression of gene following small molecule perturbation
Measurement: gene expression by L1000 assay

Increased expression (87):
- 1060P11.3
- ALDOB (aldolase, fructose-bisphosphate B)
- ARMCX3 (armadillo repeat containing X-linked 3)
- ASPN (asporin)
- ATF3 (activating transcription factor 3)
- BTG1 (BTG anti-proliferation factor 1)
- C4BPA (complement component 4 binding protein alpha)
- CDKN1A (cyclin dependent kinase inhibitor 1A)
- CHAC1 (ChaC glutathione specific gamma-glutamylcyclotransferase 1)
- CHI3L1 (chitinase 3 like 1)
- CHIC2 (cysteine rich hydrophobic domain 2)
- CPA3 (carboxypeptidase A3)
- CXCL2 (C-X-C motif chemokine ligand 2)
- CYRIA (CYFIP related Rac1 interactor A)
- DDIT3 (DNA damage inducible transcript 3)
- DIO1 (iodothyronine deiodinase 1)
- DNAJB1 (DnaJ heat shock protein family (Hsp40) member B1)
- DNAJB9 (DnaJ heat shock protein family (Hsp40) member B9)
- DUSP1 (dual specificity phosphatase 1)
- DUSP5 (dual specificity phosphatase 5)
- DUSP6 (dual specificity phosphatase 6)
- EFEMP1 (EGF-like fibulin extracellular matrix protein 1)
- EFNA1 (ephrin A1)
- EPAS1 (endothelial PAS domain protein 1)
- F11R (F11 receptor)
- FABP4 (fatty acid binding protein 4)
- FKBP11 (FKBP prolyl isomerase 11)
- FOXO1 (forkhead box O1)
- GADD45A (growth arrest and DNA damage inducible alpha)
- GC (GC vitamin D binding protein)
- GFPT1 (glutamine--fructose-6-phosphate transaminase 1)
- GPNMB (glycoprotein nmb)
- GRB7 (growth factor receptor bound protein 7)
- GUSBP11 (GUSB pseudogene 11)
- HERPUD1 (homocysteine inducible ER protein with ubiquitin like domain 1)
- HOPX (HOP homeobox)
- HSPA6 (heat shock protein family A (Hsp70) member 6)
- IER3 (immediate early response 3)
- IGHM (immunoglobulin heavy constant mu)
- IGKC (immunoglobulin kappa constant)
- IGKV1-5 (immunoglobulin kappa variable 1-5)
- IGKV4-1 (immunoglobulin kappa variable 4-1)
- IGL (immunoglobulin lambda locus)
- INHBE (inhibin subunit beta E)
- ISG20 (interferon stimulated exonuclease gene 20)
- KLF2 (KLF transcription factor 2)
- KLF4 (KLF transcription factor 4)
- KLF6 (KLF transcription factor 6)
- KRT6B (keratin 6B)
- MAFF (MAF bZIP transcription factor F)
- MAN1A1 (mannosidase alpha class 1A member 1)
- MCL1 (MCL1 apoptosis regulator, BCL2 family member)
- MCTP1 (multiple C2 and transmembrane domain containing 1)
- MZB1 (marginal zone B and B1 cell specific protein)
- NDRG1 (N-myc downstream regulated 1)
- NEFL (neurofilament light chain)
- NFIL3 (nuclear factor, interleukin 3 regulated)
- NOTCH1 (notch receptor 1)
- NPC1 (NPC intracellular cholesterol transporter 1)
- PELI2 (pellino E3 ubiquitin protein ligase family member 2)
- PHLDA1 (pleckstrin homology like domain family A member 1)
- POU2AF1 (POU class 2 homeobox associating factor 1)
- PPP1R15A (protein phosphatase 1 regulatory subunit 15A)
- RAB2A (RAB2A, member RAS oncogene family)
- RAP1GAP2 (RAP1 GTPase activating protein 2)
- RCBTB2 (RCC1 and BTB domain containing protein 2)
- RGCC (regulator of cell cycle)
- RGS16 (regulator of G protein signaling 16)
- RHOB (ras homolog family member B)
- RIPK2 (receptor interacting serine/threonine kinase 2)
- S100A14 (S100 calcium binding protein A14)
- SAT1 (spermidine/spermine N1-acetyltransferase 1)
- SERPINB2 (serpin family B member 2)
- SPINK1 (serine peptidase inhibitor Kazal type 1)
- SULT1C2 (sulfotransferase family 1C member 2)
- TCF7L2 (transcription factor 7 like 2)
- TFPI (tissue factor pathway inhibitor)
- THBS2 (thrombospondin 2)
- TRD (T cell receptor delta locus)
- TRDV3 (T cell receptor delta variable 3)
- TSC22D3 (TSC22 domain family member 3)
- TTC39A (tetratricopeptide repeat domain 39A)
- UPP1 (uridine phosphorylase 1)
- VNN1 (vanin 1)
- XBP1 (X-box binding protein 1)
- XIST (X inactive specific transcript)
- ZFP36 (ZFP36 zinc finger CCCH-type)

Decreased expression (92):
- ACACA (acetyl-CoA carboxylase alpha)
- ADI1 (acireductone dioxygenase 1)
- AKR1B1 (aldo-keto reductase family 1 member B)
- ALG8 (ALG8 alpha-1,3-glucosyltransferase)
- APOD (apolipoprotein D)
- ASH2L (ASH2 like, histone lysine methyltransferase complex subunit)
- B3GNT1
- BAZ1A (bromodomain adjacent to zinc finger domain 1A)
- BLTP2 (bridge-like lipid transfer protein family member 2)
- BST2 (bone marrow stromal cell antigen 2)
- CASP6 (caspase 6)
- CCNA2 (cyclin A2)
- CCNF (cyclin F)
- CD24 (CD24 molecule)
- CDC25A (cell division cycle 25A)
- CDH2 (cadherin 2)
- CDH6 (cadherin 6)
- CHMP4A (charged multivesicular body protein 4A)
- CHMP6 (charged multivesicular body protein 6)
- CNDP2 (carnosine dipeptidase 2)
- COL6A3 (collagen type VI alpha 3 chain)
- COMMD3 (COMM domain containing 3)
- CPVL (carboxypeptidase vitellogenic like)
- CXADR (CXADR cell adhesion molecule)
- EBP (EBP cholestenol delta-isomerase)
- FCGBP (Fc gamma binding protein)
- FUCA1 (alpha-L-fucosidase 1)
- GLIPR1 (GLI pathogenesis related 1)
- GOLGA8A (golgin A8 family member A)
- HEXIM1 (HEXIM P-TEFb complex subunit 1)
- HLA-DMB (major histocompatibility complex, class II, DM beta)
- HMGA2 (high mobility group AT-hook 2)
- HOXB7 (homeobox B7)
- HOXC6 (homeobox C6)
- IKZF1 (IKAROS family zinc finger 1)
- KCNMA1 (potassium calcium-activated channel subfamily M alpha 1)
- KIF20A (kinesin family member 20A)
- KLC1 (kinesin light chain 1)
- KLHL21 (kelch like family member 21)
- LAMC1 (laminin subunit gamma 1)
- LAPTM4B (lysosomal protein transmembrane 4 beta)
- LBR (lamin B receptor)
- LIG1 (DNA ligase 1)
- LMNB1 (lamin B1)
- MAGED1 (MAGE family member D1)
- MAN2B1 (mannosidase alpha class 2B member 1)
- MGST2 (microsomal glutathione S-transferase 2)
- MX2 (MX dynamin like GTPase 2)
- NETO2 (neuropilin and tolloid like 2)
- NPY (neuropeptide Y)
- NQO1 (NAD(P)H quinone dehydrogenase 1)
- NR2F1 (nuclear receptor subfamily 2 group F member 1)
- NREP (neuronal regeneration related protein)
- NUP210 (nucleoporin 210)
- PCNA (proliferating cell nuclear antigen)
- PCYOX1L (prenylcysteine oxidase 1 like)
- PGAM1 (phosphoglycerate mutase 1)
- PHKB (phosphorylase kinase regulatory subunit beta)
- PIP4K2B (phosphatidylinositol-5-phosphate 4-kinase type 2 beta)
- PLK1 (polo like kinase 1)
- POLE2 (DNA polymerase epsilon 2, accessory subunit)
- PPA2 (inorganic pyrophosphatase 2)
- PRPF4 (pre-mRNA splicing tri-snRNP complex factor PRPF4)
- PTDSS1 (phosphatidylserine synthase 1)
- RCN2 (reticulocalbin 2)
- RPL37A (ribosomal protein L37a)
- RPS11 (ribosomal protein S11)
- RPS6KA1 (ribosomal protein S6 kinase A1)
- SAC3D1 (SAC3 domain containing 1)
- SERPINA1 (serpin family A member 1)
- SIDT2 (SID1 transmembrane family member 2)
- SKIC8 (SKI8 subunit of superkiller complex)
- SLC16A3 (solute carrier family 16 member 3)
- SLC44A4 (solute carrier family 44 member 4)
- SRGN (serglycin)
- STXBP2 (syntaxin binding protein 2)
- TBC1D4 (TBC1 domain family member 4)
- TCN1 (transcobalamin 1)
- TCTN3 (tectonic family member 3)
- TDP1 (tyrosyl-DNA phosphodiesterase 1)
- TFF1 (trefoil factor 1)
- TGFBR2 (transforming growth factor beta receptor 2)
- TIA1 (TIA1 cytotoxic granule associated RNA binding protein)
- TM9SF2 (transmembrane 9 superfamily member 2)
- TNC (tenascin C)
- TOP2B (DNA topoisomerase II beta)
- TOX3 (TOX high mobility group box family member 3)
- TSPAN3 (tetraspanin 3)
- UBE3C (ubiquitin protein ligase E3C)
- UCP2 (uncoupling protein 2)
- WFDC2 (WAP four-disulfide core domain 2)
- WNT5A (Wnt family member 5A)
